fenspiride-2269
Homo sapiens, Harmonizome dataset CMAP Signatures of Differentially Expressed Genes for Small Molecules

Set type: small molecule perturbation
Association: gene-small molecule associations by differential expression of gene following small molecule perturbation
Measurement: gene expression by microarray

Increased expression (99):
ZNF3, TNFRSF11B, CROCC, TJAP1, SULT1B1, MARK4, VPS37A, IDI2-AS1, NRP2, KRT75, ETV5, ATP2B2, HDC, GPR15, ICAM1, PAX9, CAPN9, CLTA, OR12D3, CLEC2B, SLIT1, LIMK1, HIPK2, ADAM12, ADAM29,
ALLC, MIR622, NTF3, GPR137, FN1, KCNQ3, SREBF2, EXOC7, GZMK, HP, PLAC4, PRB1, ACAN, PAPPA2, PCDHB6, ADGRL3, HOXB2, NAAA, BAAT, HDAC7, CNOT2, CCL19, MXD4, AHNAK, SLC1A2,
SC5D, HDAC6, GP5, PRDM14, TGM2, TRIM15, GP1BB, TMEM254, MAP1A, HRH4, CSF1R, CETN1, SPIB, NKX3-1, FBXW10B, PLEKHG3, ATP6AP2, GRK2, SOX10, SPOCK3, STAT2, KIR2DL5A, CD86, LILRB3, CLEC3B,
ARRB2, BLK, CLEC4A, CDK14, GSK3A, SAMD9, RNF2, FRMD8, ARC, CBFA2T2, FXYD5, IL1R1, SOAT2, SPTLC3, PDK4, CADM3, GLS, NPR1, ITGA8, LRRC15, ALOX15B, N4BP2L2-IT2, CD74, MYO15B

Decreased expression (98):
VAV1, CUZD1, SLC2A6, OTUB2, ACADS, GABRR2, PLCD1, TRIM25, H4C1, GADD45G, TBC1D2, SP1, LOC257152, HP1BP3, RLN1, OSMR, SKI, SND1-IT1, SMIM14, ERN1, BAHD1, ZNF747, PEX26, ERCC6, PRRG2,
STARD3, VASP, CAPN15, PREX2, OR12D2, PRRG4, RNF122, SERPINA5, PGGHG, TAOK1, ZBTB25, AMT, POMT2, S100A9, STUB1, SLIT2, TMEM53, C22orf46P, CDK3, MMP15, NDE1, MTCP1, B3GNT3, CDKL3, WDR82,
GTF2H3, OR2F1, CILP, KIAA0894, ADGRE5, GNG7, ZNF37BP, GFI1, RHBDF2, ZFHX2, PITX2, SETD1A, GNG13, PGM1, RCAN3, TRAPPC14, AFAP1, STAB2, NDUFAF7, SCGB2A2, INKA2, NUDT18, PRODH, GNG4, LTBP2,
BAHCC1, WDR4, LARP6, SLPI, LY6G6C, CAMK4, OPA3, SLC38A10, FER, RAMP1, B9D2, ZNF862, KCNN2, ARHGEF1, LAMA3, HTR1E, RPAP2, MSI1, STRA6, TWF2, PAIP2B, RASL11B, SPRY2
